Sivelestat (sodium tetrahydrate)_C-33 A
Homo sapiens, Harmonizome dataset Tahoe Therapeutics Tahoe 100M Perturbation Atlas

Sivelestat (sodium tetrahydrate) perturbation in C-33 A cell line (Tahoe Therapeutics)

Set type: drug perturbation
Association: gene-drug perturbation associations by differential expression of gene following drug perturbation
Measurement: gene expression by RNA-seq

Increased expression (100):
- ERO1A (endoplasmic reticulum oxidoreductase 1 alpha)
- RBPJ (recombination signal binding protein for immunoglobulin kappa J region)
- SEMA3D (semaphorin 3D)
- COL5A2 (collagen type V alpha 2 chain)
- SLIT2 (slit guidance ligand 2)
- UBR5 (ubiquitin protein ligase E3 component n-recognin 5)
- ADGRG6 (adhesion G protein-coupled receptor G6)
- ERBB4 (erb-b2 receptor tyrosine kinase 4)
- LRBA (LPS responsive beige-like anchor protein)
- GAPDH (glyceraldehyde-3-phosphate dehydrogenase)
- RERE (arginine-glutamic acid dipeptide repeats)
- KMT2C (lysine methyltransferase 2C)
- SOX5 (SRY-box transcription factor 5)
- NUP58 (nucleoporin 58)
- USP9X (ubiquitin specific peptidase 9 X-linked)
- NR4A3 (nuclear receptor subfamily 4 group A member 3)
- APBB2 (amyloid beta precursor protein binding family B member 2)
- RAPGEF2 (Rap guanine nucleotide exchange factor 2)
- PABPC1 (poly(A) binding protein cytoplasmic 1)
- SMYD3 (SET and MYND domain containing 3)
- AUTS2 (activator of transcription and developmental regulator AUTS2)
- CABIN1 (calcineurin binding protein 1)
- JMJD1C (jumonji domain containing 1C)
- JARID2 (jumonji and AT-rich interaction domain containing 2)
- HELZ (helicase with zinc finger)
- FOXO3 (forkhead box O3)
- GBE1 (1,4-alpha-glucan branching enzyme 1)
- KDM3A (lysine demethylase 3A)
- EGLN1 (egl-9 family hypoxia inducible factor 1)
- DNAJC1 (DnaJ heat shock protein family (Hsp40) member C1)
- PHLPP1 (PH domain and leucine rich repeat protein phosphatase 1)
- ZNF608 (zinc finger protein 608)
- DSCAM (DS cell adhesion molecule)
- CELF2 (CUGBP Elav-like family member 2)
- SSBP2 (single stranded DNA binding protein 2)
- LDHA (lactate dehydrogenase A)
- PCBP2 (poly(rC) binding protein 2)
- TOX (thymocyte selection associated high mobility group box)
- OGA (O-GlcNAcase)
- RAP1B (RAP1B, member of RAS oncogene family)
- ZFAND3 (zinc finger AN1-type containing 3)
- ARID2 (AT-rich interaction domain 2)
- PDK3 (pyruvate dehydrogenase kinase 3)
- BTAF1 (B-TFIID TATA-box binding protein associated factor 1)
- SLC2A3 (solute carrier family 2 member 3)
- PHIP (PHIP subunit of CUL4-Ring ligase complex)
- TTC28 (tetratricopeptide repeat domain 28)
- TTC3 (tetratricopeptide repeat domain 3)
- KDM6A (lysine demethylase 6A)
- CDC73 (cell division cycle 73)
- RAD51B (RAD51 paralog B)
- GNPDA1 (glucosamine-6-phosphate deaminase 1)
- LCORL (ligand dependent nuclear receptor corepressor like)
- P4HB (prolyl 4-hydroxylase subunit beta)
- ATRN (attractin)
- NFAT5 (nuclear factor of activated T cells 5)
- WDR45B (WD repeat domain 45B)
- ZSWIM6 (zinc finger SWIM-type containing 6)
- KMT2E (lysine methyltransferase 2E (inactive))
- FAM168A (family with sequence similarity 168 member A)
- UBA6 (ubiquitin like modifier activating enzyme 6)
- FBXO11 (F-box protein 11)
- KDM2A (lysine demethylase 2A)
- ZNF292 (zinc finger protein 292)
- ARIH1 (ariadne RBR E3 ubiquitin protein ligase 1)
- HACE1 (HECT domain and ankyrin repeat containing E3 ubiquitin protein ligase 1)
- ERC1 (ELKS/RAB6-interacting/CAST family member 1)
- P4HA1 (prolyl 4-hydroxylase subunit alpha 1)
- BBX (BBX high mobility group box domain containing)
- TOP2B (DNA topoisomerase II beta)
- RNF145 (ring finger protein 145)
- ASCC3 (activating signal cointegrator 1 complex subunit 3)
- VCL (vinculin)
- SRPK2 (SRSF protein kinase 2)
- HOMER1 (homer scaffold protein 1)
- CADM2 (cell adhesion molecule 2)
- CDH18 (cadherin 18)
- SYNE2 (spectrin repeat containing nuclear envelope protein 2)
- PIAS2 (protein inhibitor of activated STAT 2)
- ASH1L (ASH1 like histone lysine methyltransferase)
- USP34 (ubiquitin specific peptidase 34)
- ELF2 (E74 like ETS transcription factor 2)
- PCM1 (pericentriolar material 1)
- RYBP (RING1 and YY1 binding protein)
- XPO1 (exportin 1)
- BRWD1 (bromodomain and WD repeat domain containing 1)
- RTN4 (reticulon 4)
- SYAP1 (synapse associated protein 1)
- ESYT2 (extended synaptotagmin 2)
- TBK1 (TANK binding kinase 1)
- EFNA5 (ephrin A5)
- YAP1 (Yes1 associated transcriptional regulator)
- PARD3 (par-3 family cell polarity regulator)
- ZNF638 (zinc finger protein 638)
- NBEAL1 (neurobeachin like 1)
- QKI (QKI, KH domain containing RNA binding)
- RAB7A (RAB7A, member RAS oncogene family)
- SERTAD2 (SERTA domain containing 2)
- MKLN1 (muskelin 1)
- RBFOX2 (RNA binding fox-1 homolog 2)

Decreased expression (100):
- HSP90AA1 (heat shock protein 90 alpha family class A member 1)
- RPS8 (ribosomal protein S8)
- RPL37A (ribosomal protein L37a)
- RPS6 (ribosomal protein S6)
- TMSB10 (thymosin beta 10)
- RPL26 (ribosomal protein L26)
- PTMA (prothymosin alpha)
- TPT1 (tumor protein, translationally-controlled 1)
- RPLP2 (ribosomal protein lateral stalk subunit P2)
- RPL35A (ribosomal protein L35a)
- RPS12 (ribosomal protein S12)
- RPS19 (ribosomal protein S19)
- ACTG1 (actin gamma 1)
- RPLP1 (ribosomal protein lateral stalk subunit P1)
- CTNNA3 (catenin alpha 3)
- RPS3 (ribosomal protein S3)
- SET (SET nuclear proto-oncogene)
- RPS24 (ribosomal protein S24)
- RPL9 (ribosomal protein L9)
- RPS27A (ribosomal protein S27a)
- RPS21 (ribosomal protein S21)
- RSL1D1 (ribosomal L1 domain containing 1)
- CENPF (centromere protein F)
- RPS4X (ribosomal protein S4 X-linked)
- MKI67 (marker of proliferation Ki-67)
- ATP11A (ATPase phospholipid transporting 11A)
- RACK1 (receptor for activated C kinase 1)
- CTNNA2 (catenin alpha 2)
- RPL11 (ribosomal protein L11)
- RPL34 (ribosomal protein L34)
- RPL36A (ribosomal protein L36a)
- LARS1 (leucyl-tRNA synthetase 1)
- IMMP2L (inner mitochondrial membrane peptidase subunit 2)
- RPL12 (ribosomal protein L12)
- RPL23 (ribosomal protein L23)
- NPM1 (nucleophosmin 1)
- HSPD1 (heat shock protein family D (Hsp60) member 1)
- KPNB1 (karyopherin subunit beta 1)
- RPLP0 (ribosomal protein lateral stalk subunit P0)
- PA2G4 (proliferation-associated 2G4)
- RPL38 (ribosomal protein L38)
- RPS13 (ribosomal protein S13)
- RPS17 (ribosomal protein S17)
- RPS29 (ribosomal protein S29)
- RPL19 (ribosomal protein L19)
- HMGB1 (high mobility group box 1)
- DNAJC5 (DnaJ heat shock protein family (Hsp40) member C5)
- NR2F1 (nuclear receptor subfamily 2 group F member 1)
- MTHFD1L (methylenetetrahydrofolate dehydrogenase (NADP+ dependent) 1 like)
- RPL37 (ribosomal protein L37)
- RPL7A (ribosomal protein L7a)
- RPS28 (ribosomal protein S28)
- NARS1 (asparaginyl-tRNA synthetase 1)
- RPS5 (ribosomal protein S5)
- NEBL (nebulette)
- RPS25 (ribosomal protein S25)
- ARL6IP1 (ARL6 interacting reticulophagy regulator 1)
- NACA (nascent polypeptide associated complex subunit alpha)
- GNAS (GNAS complex locus)
- RPL13A (ribosomal protein L13a)
- RPL5 (ribosomal protein L5)
- HNRNPH1 (heterogeneous nuclear ribonucleoprotein H1)
- RPL35 (ribosomal protein L35)
- EIF5B (eukaryotic translation initiation factor 5B)
- UBTF (upstream binding transcription factor)
- LDHB (lactate dehydrogenase B)
- RPL36 (ribosomal protein L36)
- MYL12A (myosin light chain 12A)
- RPS11 (ribosomal protein S11)
- RPS16 (ribosomal protein S16)
- GJA1 (gap junction protein alpha 1)
- MAP4 (microtubule associated protein 4)
- PABPN1 (poly(A) binding protein nuclear 1)
- PRDX1 (peroxiredoxin 1)
- ATF4 (activating transcription factor 4)
- RPS10 (ribosomal protein S10)
- RPL31 (ribosomal protein L31)
- SCD (stearoyl-CoA desaturase)
- RPL17-C18orf32 (RPL17-C18orf32 readthrough)
- DCAF7 (DDB1 and CUL4 associated factor 7)
- MAGEA4 (MAGE family member A4)
- RPL10A (ribosomal protein L10a)
- GNL3 (G protein nucleolar 3)
- RPL27 (ribosomal protein L27)
- BACH2 (BACH transcriptional regulator 2)
- IARS1 (isoleucyl-tRNA synthetase 1)
- RBM25 (RNA binding motif protein 25)
- RPL4 (ribosomal protein L4)
- RPS2 (ribosomal protein S2)
- RABGAP1L (RAB GTPase activating protein 1 like)
- YWHAB (tyrosine 3-monooxygenase/tryptophan 5-monooxygenase activation protein beta)
- PPM1G (protein phosphatase, Mg2+/Mn2+ dependent 1G)
- HSPA5 (heat shock protein family A (Hsp70) member 5)
- SCMH1 (Scm polycomb group protein homolog 1)
- RPL30 (ribosomal protein L30)
- RPS14 (ribosomal protein S14)
- SLC20A2 (solute carrier family 20 member 2)
- SYNE1 (spectrin repeat containing nuclear envelope protein 1)
- EXOC4 (exocyst complex component 4)
- ANP32B (acidic nuclear phosphoprotein 32 family member B)
